Organism: Homo sapiens
Source: Harmonizome dataset LINCS L1000 CMAP Chemical Perturbation Consensus Signatures
Set type: small molecule perturbation
Association: gene-small molecule associations by differential expression of gene following small molecule perturbation
Measurement: gene expression by L1000 assay

Increased expression (3):
- ARPC5L (actin related protein 2/3 complex subunit 5 like)
- FRS2 (fibroblast growth factor receptor substrate 2)
- GFOD2 (Gfo/Idh/MocA-like oxidoreductase domain containing 2)

Decreased expression (9):
PCBD1, SCGB1D1, MOK, ETNPPL, NNT, UQCRFS1, ANKRD27, SLC6A20, MSH3

Set: BRD-K23911230
